7d TRZ
Rattus norvegicus, Enrichr library TG GATES 2020

Set type: genes differentially expressed in rat or human cells and tissues after a compound
Resource: https://toxico.nibiohn.go.jp/english/

Genes (190):
Usp8, Csnk2a1, Csad, Inmt, Nt5e, Dguok, LOC102554630, Lyst, Macrod1, Noct, Crem, Fzd1, Papss1, Tob2, Rbm39, Rev3l, Exosc3, Poc1a, Peli2, Gsta3, Chn2, Senp7, Mmut, Ptprd, Hsph1,
Vezf1, Id4, Ttc3, Id2, Marcks, Tmco6, Ggact, Pdpk1, Zc3h11a, Abcc6, Olr59, Bptf, LOC100912151, Samd4b, Trim36, Rnf126, Krit1, LOC102556004, Cyfip2, Ube4b, Itga6, Gnb1, Prtg, Mbnl2, Psmc3,
Got1, Btd, Zbtb20, Slc22a8, Mis18a, Ptprf, Syne2, Shank2, Frg1, Adgrl1, Glyctk, Pdia5, Armc9, Lmo7, Mettl26, Ugt2b34l1, Tnfaip3, Jund, Fam163b, Tnfaip8l1, Hacd1, Klf13, Abcg5, Piezo2, Nktr,
Ubn1, Nherf1, LOC100912031, Pgpep1, Pyy, Emg1, Fabp5, Slc7a6os, Atl3, Stau2, Prrc2c, Borcs7, Tnik, Wwc1, Reep3, Dedd, Prkg2, Isoc2b, Eif4ebp2, Slfn3, Nfat5, Clasp2, Sds, Syne1, Ccnl2,
Nfib, Cimap1b, Cast, Slc15a4, Tmem135, Agl, Setd5, Itga7, Frmd4b, TMEM170, Cited2, Znrf2, LOC100912093, Zfhx3, Thrb, Rnf4, Dpp8, Ncoa5, Mrap2, Dcp2, Mtpn, Zbtb4, Cds2, Cdk12, Larp1,
Aldh1a1, Sult2a2, Prpf39, Nfia, Snap29, Kmt2e, Slc40a1, Fmo3, GM13377, Asap2, Zfp207, Mgat4b, Tent5a, Wtap, Gsr, Map3k12, Ier2, Zbtb34, Drgx, Ndufaf1, Med19, Ugt2b1, Ikzf5, Magt1, Irf2bpl,
Antxr2, Naa10, Meox2, Gldc, Gpx2, Slco1a4, Cdkl5, Snx14, Rsrp1, Pnn, Klf9, Pbrm1, Zpr1, Scn1b, Ccdc69, Abcc8, Fxyd2, Wsb1, Hars1, Eml4, Aldh1b1, Lrp2, Fam89a, Clic4, Eif4g3,
Vsig10, Cyp17a1, Desi2, Ugt2b, Frat2, Chmp4c, Ssr3, Pomk, Rtn4rl1, Bcl9, Extl1, LOC100912167, Hrh4, Wipf1, Sorl1
